Gene set: Up-regulated Proteins In Striatum Of 10 Mon HD Q175 Mice Vs Q20 PXD006302
Species: Homo sapiens
Database: Enrichr library HDSigDB Human 2021
Set type: gene signatures collected for Huntington's disease research
Resource: https://www.hdinhd.org/

Genes (166):
GSTO1 DHX29 ARSB FUBP3 CNTN6 FLNB EXD2 MRPL38 EIF2A ATP11C ENPP6 ANKDD1A GNG11 RTN4IP1 FAHD2B ALDH1B1 CYP7B1 ACAD8 NAALAD2 MACROD1 ACOX3 LSS SCRN2 MCCC2 SLC19A1
FHL1 HADHA RAB21 HSD17B4 CERS1 TSPAN15 NEK7 XPA DUS2 DNM2 ITCH ADAM10 COG1 DIS3 TMEM278 SEC23IP CRIP1 FLNC PCSK1 OPALIN TRIM28 CHDH ARHGEF4 HNRNPH2 TMA16
ZCCHC8 GADD45GIP1 ENDOG DHX57 PFAS DUS3L PREPL SND1 STX12 SNX1 CNPY4 PCYT1B HADHB PCBP2 GNAI2 LRP1 THA1P ABHD14B RBM3 GAA GLRX2 VIM CAPG DHRS1 PSMB6
SLC25A24 GFAP ELAPOR2 KHDC4 TMEM43 GPSM2 CTNNA2 GPRASP1 MDM4 NDUFAF5 CLIC4 DIXDC1 PCDHB4 TRMT10C ZNF219 ATP2A1 DUT CBX5 FAHD2A SNTB1 BCKDK SHMT2 SMCHD1 GPRASP2 SAMD14
GOLGA2 DENND4C PMM2 POFUT1 PITRM1 GLG1 SH3BGRL OCIAD1 LCP1 GGACT ARMCX5-GPRASP2 ELAVL3 PSME2 SLC4A3 FTL SOD2 MRI1 HACL2 ADNP LMNB2 TLN1 TMEM130 ACY3 PRKAR2A ASL
BCAS1 ABCC8 WDR73 IGF2R CEP170 RING1 TATDN1 ARMCX2 NAGK LUC7L DHODH NACAD PRKRA NTS ATP11A COQ5 PCK2 SEC22A DDX21 PSME1 TRIP12 METAP2 AMACR HOMER3 NDE1
SNAP91 MRPL15 F3 ATL3 PTPRF FUBP1 NPM3 MYCBP2 CHD3 ELFN2 MPP7 ACADVL PSMA7 PLIN3 TP53BP1 HMGCS2
